Organism: Homo sapiens
Source: Enrichr library LINCS L1000 Chem Pert
Set type: genes differentially expressed after treatment with a drug or compound
Resource: https://clue.io/

Up-regulated or higher (61):
APOD CCNB2 CORO1A CPE CST7 CXCL12 CYP4B1 DCN DHRS2 DLK1 DNAJA3 DNAJC12 EFNA1 EIF5A FABP4 FST GLS GNA15 GOLGA8A GREB1 HGSNAT HOXC6 HOXD1 IGFBP2 IGL
ITGBL1 KLHL9 KLK11 LYZ MAOB MMP2 MPO MTSS1 MTUS1 NDN NNMT PAPSS2 PCP4 PEG3 PON3 PPP1R13B PPP1R16B PRG2 PRUNE2 RAB29 RAB31 SCG5 SLC1A4 SLC2A10 SLC38A1
SPARC SPON2 SULF1 TACSTD2 TFAP2B THBS2 TSPYL5 TUSC3 VCAM1 WASF3 WT1

Down-regulated or lower (30):
AGR2, S100A2, LMO4, TLR4, PCDH9, PITX1, ZFP36L1, STC1, S100A10, POSTN, NACC2, DMBT1, FMO2, DST, KCTD12, DDX3Y, CD24, SOX9, VCAN, CST3, FLRT3, SSBP2, ID1, S100A11, CRISP3,
SLPI, AP1S2, DDIT4, MARCKS, EFNB2

Set: LJP005 PC3 24H-GSK-690693-1.11
